Organism: Homo sapiens
Source: Harmonizome dataset NIBR DRUG-seq U2OS MoA Box Gene Expression Profiles
Set type: drug perturbation
Association: gene-drug perturbation associations by differential expression of gene following drug perturbation
Measurement: gene expression by RNA-seq

Increased expression (7):
- HMOX1 (heme oxygenase 1)
- FTH1 (ferritin heavy chain 1)
- PPDPF (pancreatic progenitor cell differentiation and proliferation factor)
- BEST1 (bestrophin 1)
- RACK1 (receptor for activated C kinase 1)
- EIF4EBP1 (eukaryotic translation initiation factor 4E binding protein 1)
- RHOG (ras homolog family member G)

Decreased expression (3):
KRT17 WLS BTF3L4

Gene list: BD-40-EK64_10uM
Dose=10uM, Terbuficin, LDL Antioxidants targeting ABCA1 (Novartis, 3084235)
Link: https://pubchem.ncbi.nlm.nih.gov/compound/3084235
